Cell-essential genes in JHH-1
Homo sapiens, BioGRID ORCS

To identify gene hits at an FDR < 0.05, ORCS estimated FDRs for the CERES Avana dataset using customized gold-standard positive and negative sets of genes. The custom positive set included genes essential in at least 90% of cell lines in both the CERES Avana dataset (PMID:29083409) and the 10 lines included in Bertomeu et al. (PMID:29038160). The custom negative set included genes essential in zero cell lines from one of the two datasets and in <=10% of the other dataset.

Cells: JHH-1 (Hepatoma Cell Line)
Setup: Timecourse, 21 Days
Phenotype: cell proliferation
Library: Avana (CRISPRn, knockout, Cas9)
Format: Pool, negative selection
Genes scored: 17670
Analysis: CERES
Hit criterion: Score.2 (FDR) < 0.05
Study: Meyers RM (2017), PMID 29083409

Hits (2004):
RAN, PSMA3, PSMD7, SARS1, SNRPD1, PSMB3, RPL37, YARS1, PSMA6, EIF2S1, PSMA1, RPL23, TBC1D3C, PSMB5, YRDC, UTP4, GINS2, PAFAH1B1, PSMD14, WDR82, RPS20, PSMB6, KIF11, POLR2L, KPNB1,
BUB3, AIRIM, SS18L2, DBR1, UTP15, FARSB, CLTC, SNRPF, POLR2E, COPB1, RACK1, VCP, CDCA8, SF3A1, POLR3A, RRM2, NEDD1, RPL11, CDC123, ATP6V1B2, LSM2, DPAGT1, PSMA2, DONSON, ESPL1,
DYNLRB1, MAK16, SBDS, TRMT112, TXNL4A, DHX37, SUPT6H, SNRNP200, CCT3, WEE1, HNRNPK, SF1, NUDT21, SMU1, CHAF1B, PSMD6, PSMB4, ATP6V0C, NCAPG, DTYMK, RPL4, SF3A2, WDR43, ETF1, RPL12,
RPA1, DDB1, PRPF8, VPS25, PRPF19, CCT4, RPS13, RPL18, PFDN2, RUVBL1, ATP6V1A, CDC45, RPS11, PHF5A, AARS1, LUC7L3, POLR1C, RPL7, DUT, XPO1, RPS29, MASTL, DDX49, EEF2, PUF60,
RRM1, SF3B3, RPS17, ALG11, ZMAT2, PSMA5, TCP1, SRSF2, SEC13, YJU2, TARS1, NIP7, CDK7, RPS6, ANKLE2, NCBP2, MYC, DTL, RPL32, KARS1, HAUS1, INTS6, SPC24, COPA, SNRPA1,
POLR2A, RSL24D1, COPB2, CTCF, OSGEP, KIF18A, RPA2, ATP6V1F, SF3B5, RCC1, MED30, TRAPPC3, RABGGTB, TOP2A, LRR1, MIS18A, PDCD2, POP5, CPSF1, POLR2I, RPS9, MVK, XAB2, SFPQ, RNGTT,
POLD3, PSMD3, THAP1, PSMG4, RPL9, POLR3B, MTBP, RPL14, SNRPB, CDC20, TXN, EIF3G, SNRPD2, PRC1, URB1, MMS22L, NARS1, TRNT1, SMC2, MED8, LSM7, TRRAP, FAU, POLE2, MTOR,
PRELID1, CHEK1, SCAP, EXOSC8, CPSF4, SOD1, DNM2, RFC2, CKAP5, CHMP6, TAF6, EIF3B, PPWD1, RNPC3, CNOT3, INTS11, CDC7, ARL2, CIAO3, POLR1A, MED11, METTL16, LONP1, NELFB, RBM25,
TBC1D3H, RPAIN, ATL2, PDRG1, PCNA, DDX55, GINS1, PWP2, BUB1B, DNAJC17, LTO1, SNU13, ANAPC11, SAE1, NEDD8, AFG2B, SRSF7, DDX54, CARS1, TUBGCP2, GUK1, ALDOA, POLR2J, WDR75, DHDDS,
ARIH1, TIMM10, AURKB, GGPS1, SBNO1, RPL8, ZPR1, RPAP1, CDC5L, EIF3A, NOL10, PSMG3, SPOUT1, EIF2B3, RPL3, SF3B4, LYRM4, CSNK2B, EIF4A3, PPP2R1A, XRCC6, RFC3, RPL24, MCM2, PSMA4,
UBTF, CDC23, ATP2A2, SDE2, CHD4, MCM5, PMPCA, BRD4, EP300, POLE, PRPF31, U2AF2, RPS3, RPL27, TSR1, PSMA7, TUT1, NDC80, RAD9A, RUVBL2, UBL5, GTF2B, ACTL6A, CDC16, PPP1R12A,
EIF3CL, ECD, PSMD11, SNRPE, RPL18A, SRSF3, DDX56, TIMELESS, RPL19, RACGAP1, RPP21, GTPBP4, GPN1, WDR18, PELP1, LSM8, TAF1C, CDT1, RPL35, ERH, CWC22, EIF3I, POLR3K, GEMIN5, TICRR,
SNAPC1, DYNC1H1, NUP133, HSPA9, DHX33, RPS8, ATP6V0B, SRP14, SRBD1, FBL, RRP12, ORC6, USP5, RABGGTA, NOP58, MED1, PSMD1, USP36, SUPT5H, CAPZB, CDC27, HEATR1, RPS16, DHX15, INTS3,
INTS9, CENPN, BUD31, POLR2B, INCENP, PRPF38A, SRSF11, SNAPC5, NSF, EIF1AD, BRF2, CRCP, VHL, EIF4A1, IMP3, MDN1, BIRC5, BUD23, NFS1, RPL27A, CFAP298, CDK1, PRIM1, PPP4C, ELOB,
RBM22, MCM7, RBM8A, SNRNP70, PLK1, DYNC1I2, DHX8, INTS1, TUBG1, ACTR2, ZBTB11, TRIAP1, TANGO6, RPS14, KIF23, PSMB2, TAF5, PPP1R8, TTC27, RBM14, ECT2, PRPF38B, SNRNP25, ANAPC2, MTREX,
HNRNPH1, CHERP, RPL17, CCNA2, U2AF1, TBCB, RAE1, ISY1, NUS1, SF3A3, SRP54, PSMC3, CDC42, CRKL, MARS1, PSMD4, EIF5, WDR74, RPL10A, ZNF217, CENPW, RPLP0, ZNF830, PKMYT1, CCT2,
VARS1, ATP6V1G1, NPLOC4, UTP20, FCF1, RFT1, PPA1, YPEL5, SOD2, NACA, HSPE1, RPP40, POLR3H, GPN2, CDIPT, GAPDH, RPS19, NCBP1, NUF2, HNRNPM, SLU7, CHMP2A, QARS1, WDR55, PRMT1,
CHAF1A, SNW1, SMC3, CENPK, EXOSC6, ATP1A1, POLR2C, RPA3, PAX8, NUP93, FOXD4, TOP3A, SPC25, CHCHD4, RPS28, EPRS1, SNRNP27, HAUS5, PAK1IP1, ISCU, SLC39A7, BRIX1, POLR2D, PDCD11, PSMC5,
MDM2, WBP11, DAD1, COPS6, PKM, POLR1B, IARS1, NAA50, NMD3, RPL31, SF3B1, SNRNP35, BYSL, SSRP1, RPLP2, ELL, NOC3L, THOC7, OIP5, YKT6, ALG14, YARS2, UBE2M, DCTN5, GNL2,
RPS15A, HNF1B, CDK2, WDR77, NUP85, HIRA, PIK3C3, SNRPG, SYMPK, PPIL1, RPS25, SSU72, RFC5, NOP16, COG3, TRAPPC1, EFTUD2, HINFP, SF3B2, ARCN1, WDR12, WDR5, AHCYL1, NOC4L, CIAO1,
THOC1, RPS18, TUBGCP4, CDC6, PRMT5, NXT1, EMC3, RAD21, PSMD13, CSE1L, TSEN2, SNAPC2, RSL1D1, DDX10, CDK9, HNRNPC, INTS5, SNRNP40, CEP43, SNRPC, CTPS1, PTPN23, HARS1, EXOSC4, PMPCB,
SUPV3L1, PSMD12, SRP72, PSMG1, ANAPC4, TRAPPC11, NCKAP1, CNIH4, NVL, IPO13, GTF2A2, CLP1, ARF1, GBF1, GARS1, XRN2, EIF3M, NOB1, METTL14, PRELID3B, CYC1, RPL13, SMG1, COPG1, UPF1,
RPL5, ATP5F1D, NOP10, KRR1, IPO11, UQCRC2, PAXBP1, RPS24, SF3B6, PCBP2, MED4, AFG3L2, RBBP5, HAUS4, NIFK, TBCD, TLN1, TRAPPC8, CRNKL1, STRIP1, TPR, NRBP1, PAM16, PGD, WDR7,
IMP4, PSMC6, GPN3, SASS6, AQR, SON, CUL1, EIF2B2, EIF3H, ABCE1, RPS3A, EBNA1BP2, RPN1, GTF3A, DARS1, NOP56, SRRM1, ALG1, SAP18, SART3, TONSL, RPS15, RBMXL1, RPL7A, POLR1F,
VIRMA, CDCA5, CLNS1A, EP400, SACM1L, MIS18BP1, NOP2, EIF3E, PSMC1, VMA22, ILF3, NUTF2, ACSL3, ALG2, DHPS, AP2S1, MVD, TAMM41, LETM1, MCM4, HYOU1, CSTF1, H2BC11, NHLRC2, CPSF3,
IK, PRPF6, RPP30, TMA16, POLR2G, UQCRH, EIF5A, CACTIN, SEC61A1, PDAP1, RPS12, NDUFS5, WARS1, SRSF1, COPE, DPH3, PMF1, RNMT, UFM1, TPX2, NAT10, ANKRD20A2P, PSMD2, CREBBP, PSMG2,
MED26, RBM19, ACTR8, FBXO5, ZNHIT2, SMC4, GRPEL1, RPS27A, NAPA, TBC1D3B, PABPN1, HSPA5, INTS14, MED18, EFL1, GINS4, TERF2, TOMM22, SNF8, MCM6, POLR1H, SKP2, GTF2E1, CCT5, RAC1,
PSMC2, UBA2, MRPL21, ELAC2, SENP6, TINF2, NUP160, MNAT1, RPF2, CPSF2, TBCA, SGF29, MAU2, RPLP1, INTS8, HNRNPU, GINS3, HDAC3, CCAR1, KLF5, RAD17, RBBP8, PLK4, PELO, COPS5,
NLE1, PFDN6, PFN1, CTDP1, MRPS21, SHQ1, NCAPD3, TUBGCP5, DENR, MED22, EIF3F, INTS7, FAF2, DDX42, CCNB1, ELP6, NUDC, IARS2, RRN3, GRB2, UBE2I, CENATAC, ST20-MTHFS, RPL15, USP7,
RAD51, BMS1, PYROXD1, PCID2, BANP, SYF2, ZMAT5, ILF2, KRI1, DDX41, VPS28, NUP205, NOL6, UBE2N, GMPPB, RBBP6, ABCF1, ATR, ACO2, KANSL3, TTK, PRPF3, RBM39, SEC61G, ELP5,
NOL9, GPS1, METTL3, H3C15, MYBBP1A, USPL1, RPL36, FERMT2, KAT8, MARS2, USP8, SEH1L, NXF1, DDX20, RMP64, RPP14, KRABD5, IPO7, HJURP, ROMO1, VMP1, CYCS, POLA2, SMG6, NUP62,
IPO9, COASY, LSG1, POLR3F, PPAN, WDHD1, TELO2, SKIC8, MCM3AP, HAUS6, PPP6C, MMS19, MAD2L2, BCLAF1, EIF4G2, THOC3, RBM17, NRF1, KEAP1, PPP1R10, PCBP1, CSTF3, CHMP5, TARDBP, RANGAP1,
STRAP, SIN3A, MED17, RPL38, SOCS3, MAT2A, CMPK1, PTK2, AP2M1, DCTN6, UBC, GRWD1, PCF11, BAP1, METAP2, TNPO3, RPL26, TOPBP1, ARPC4, CENPA, TOMM40, GEMIN4, MRPS11, FIP1L1, RPTOR,
EMC7, TFRC, PREB, RPL37A, AFG2A, DMAP1, FIS1, TBL3, TRAIP, TSPYL5, ZNF207, CCT6A, MED6, NRDE2, RPS2, MED9, TRAPPC5, MRTO4, TUBB, SETD1A, LSM6, PPRC1, PHB1, TOP1, TUBGCP3,
FNTB, DDX47, PSMB1, UBA5, EXOSC2, AURKA, PARD6B, MRPL57, GET3, RPE, POLR2K, EXOSC10, NUP155, HMGCS1, CIAO2B, GMPS, DOLK, LARS1, RRP1, EIF3D, DSN1, PAXIP1, SLC7A6OS, RPP25L, KIN,
DOHH, EIF4B, HSPE1-MOB4, RPL23A, TRAPPC4, SCD, SAP30BP, POLD1, SNIP1, COX7C, POTEG, NDUFAB1, NBAS, NSA2, EXOSC5, NCAPG2, RBBP4, MAD2L1, RPS7, NMT1, THG1L, PLA2G10, TRIP13, EIF2B1, NOP14,
JAZF1, SETDB1, ANLN, OR4F4, WNK1, TAF8, UTP3, RICTOR, MBTPS1, GPX4, NUP88, PTBP1, PAGR1, NDOR1, ARHGEF7, MRPL33, GNB1L, INTS4, NUP43, UBA3, WTAP, MCL1, SUPT16H, UBR5, PI4KA,
AHCY, EWSR1, RTCB, PAF1, THOC5, MRPL43, URI1, PWP1, MFAP1, DDX24, PPP2R3C, RBM28, PXN, TTC4, TBCC, NELFA, TRIT1, CIAPIN1, PTPA, SPCS3, TTI1, PABPC1, INTS10, PMM2, AHCTF1,
SLC35B1, POLR1E, PLRG1, PPP1R7, RPAP2, HYPK, GTF3C6, POLR2F, INTS15, PHB2, DDX18, DCTN2, CCT8, EARS2, UBR4, SKA3, OSTC, RPL6, UQCRFS1, TMEM258, UPF2, GOSR2, CCDC174, GSPT1, VPS18,
ADSL, SRP68, NUBP1, PPP1R2, ZNF559, PGS1, RPS5, WDR26, GAK, ANAPC1, MIS12, GJA3, PES1, COPZ1, PRPF4, EIF6, FARSA, SUGP1, WDR3, HARS2, NFYC, NAA25, MLST8, EIF2B4, TAF7,
EIF4E, RPS23, LSM3, DDX51, CAP1, GTF2A1, FBXW11, SYS1, CCNK, VPS13D, EEF2KMT, EGFR, VMA12, GTF2H4, HSPD1, CPSF6, GFER, NDUFB4, ATP5F1E, SNUPN, CUL2, SGO1, ZNF574, CMTR1, MRPL10,
HNRNPL, TCOF1, SMNDC1, POLR2H, POP7, XPR1, ARHGAP29, NDUFA11, WDR70, SCFD1, CDC40, ATP5MF, VPS33A, SMARCA4, DDX23, SART1, ZNF492, PTPN11, INTS2, ATP5ME, RTF1, CINP, NAA15, EMC1, DDOST,
SPDL1, MRPL12, SP1, ZC3H18, SRP9, TARS2, POLRMT, BOP1, PSMB7, CFLAR, CDC73, TIMM44, U2SURP, MYBL2, BRD2, NDUFS1, CNN2, NDUFA8, EPC2, MPHOSPH10, EXOC3, TAF10, DNAJC8, PPIL4, STIL,
UFD1, SRF, UBE2L3, GTF3C2, COPS3, MARCHF5, SLC25A3, TPI1, DBF4, GALP, POLD2, CCNC, HMGN2, CDC37, FDPS, PPP1R11, CFL1, MRPL4, EXOSC7, FAM25G, VPS51, DCTN3, AKIRIN2, ZBTB17, ZSCAN20,
ELP1, STK11, TAF2, EMC4, NAE1, KTI12, MCM3, THAP11, RPF1, MRPL39, MGAT1, FBXO11, RARS1, RCL1, ZNHIT6, PPIE, GNL3, TIMM9, ATRIP, RIOK1, CCNH, NUP98, BARD1, ESF1, MRPS23,
TIPIN, CENPT, TAF1B, CTR9, DDX59, LARS2, TMED7, CEP192, CHORDC1, ATF4, RPL34, RPL17-C18orf32, DICER1, PHAX, LSM4, SEPHS2, TAF6L, GTF3C5, RPN2, TADA1, HAMP, MAEA, CHCHD1, SINHCAF, BORA,
YEATS4, HGS, NELFCD, NUBP2, INTS12, MED10, POLR3C, GET1, EIF1, SMG5, RARS2, SAP130, DNAJA3, BRCA1, SNAPC4, RPS27, SPRTN, MEN1, COA7, ZNG1B, GOLGA6A, DIS3, RGPD6, EEF1A1, AQP7,
NUP107, ETFB, RPL36AL, PRPF40A, NCAPH2, TJP1, KNTC1, SDAD1, EIF2B5, ELP3, UBAP1, NOL11, WDR24, POLR3E, CCNE1, MED19, ARMC7, SNAPC3, EGLN1, HAUS3, ZNF317, ATP6V1E1, XRCC3, RRP15, ATP6V1H,
ZBTB35, LCE1C, BNIP1, FARS2, PIK3R4, RPSA, STX18, SARS2, PSMD8, CEP131, DHX29, YAE1, MECOM, EEF1B2, YJU2B, NUCB1, COPS4, GTF2H1, ICE1, PPP1R15B, QRSL1, DDX11, GEMIN6, ZNF254, VARS2,
MRPS6, LTV1, CTNNBL1, SETD1B, SNRPB2, TPT1, CDK11A, SALL1, EIF4G1, NOL12, SPCS2, MRPL14, WRN, NUDCD3, NIPBL, NDUFB6, BRF1, SRRT, TUBA1C, NUP214, ATP5F1B, NDUFA2, BCL2L1, ATP6V1D, CENPC,
BCAR1, NCAPH, SEC63, RPL7L1, UGP2, NCAPD2, INO80, TTC1, H2AC12, GTF3C4, ATP6V1C1, CTDNEP1, H2BC13, ERCC2, ZCRB1, UBE2H, KDM2A, TEDC1, OR1J1, VPS41, SUMO2, OR5K2, PARD3, RTTN, RRS1,
GTF3C1, BANF1, FXN, 729574, LRPPRC, TSEN54, HUS1, GPHRA, FAM32A, COPS8, STX5, MFN2, TPP2, CRIPTO, ATP5PB, RNPS1, LENG8, COG2, CYP2A13, COX5A, MOCS3, ITGAV, DDX46, C19orf53, DDX27,
MRPL55, SLC2A1, PPARGC1B, CDAN1, MED7, H2BC4, ANKRD49, NDUFAF3, FMC1-LUC7L2, NDUFB10, DCTN4, NPEPPS, AAMP, MRPS5, MRPS12, COG4, CHMP7, TRAF2, ACTR10, UQCRC1, KIDINS220, MAGOH, GTF2H2C, ZWINT, FGF10,
CCDC86, SUPT20H, UFL1, ADNP, MEPCE, SDHC, XPO5, SRSF6, ATP5F1C, ANAPC5, TAF5L, PRRC2A, RBM48, MRPS14, BRK1, NDUFB9, SMN2, MRPL16, PSMC4, PGAM1, PRORP, POGZ, UTP18, GTF2F2, BRCA2,
CBLL1, ACTR6, PTCD3, ACTR1B, HSP90B1, NFYB, TOMM20, RER1, RBM42, ATP5F1A, METAP1, ZFP90, CYFIP1, SEM1, FAM86B1, MRPL41, NHP2, DAP3, TTI2, CENPH, POP1, DHX16, CEBPZ, H2BC6, OR6F1,
YEATS2, TEX10, MYADM, MTPAP, ZNF442, TERF1, HSCB, GTF2F1, ATXN7L3, PDCD6, TTF2, NAA20, CSNK1A1, ZNF335, ADRM1, MRPL53, NOTCH2NLA, MRPS16, ARPC3, SMARCB1, UQCRQ, HSD17B12, RUMY2, KNL1, LCMT1,
WDR48, UBA52, CFDP1, ARPC2, XRCC5, NDUFS8, TICAM2, MRPL38, PPIL2, TRMT5, MRPS22, NBEAL1, ACIN1, NSMCE1, RBAK-RBAKDN, TIMM13, CNEP1R1, POU5F1B, MSTO1, IFITM3, CEBPB, ATP5PO, CUL3, NOL8, KIF20A,
ZC3H8, SEC16A, TGS1, SMARCA5, MED21, SDHB, SNRPD3, MED24, ORC1, UQCC2, KAT5, KLHL11, NSMCE3, PNN, RIOK2, DHFR, ILK, STRN, COX17, TSG101, UXS1, MRPL15, TADA2B, MRPL54, DPH6,
MRPS27, SRSF10, UTP6, MON2, MYO1H, MRPL32, TADA3, ACTB, NDUFA6, MRPL45, USP37, NDUFB7, NPM1, PTPMT1, ACTR1A, CFAP20, ISCA2, COX5B, BUB1, MRPL34, RPP38, MIOS, PET117, MRPS10, MED20,
NOP53, SDHD, ZW10, AK6, YBX1, SAMD4B, ESS2, MIDEAS, CHGA, FEN1, CNOT1, GTF2E2, PSG8, PDCD5, AGAP6, GLE1, LSM5, CWC27, PSTK, DCLRE1B, SPTSSA, RNF168, CBX1, PAK2, ZNF382,
MCMBP, ALG1L1P, WWTR1, GGTLC2, H2AX, PRDM10, H3C13, RPAP3, INTS13, ORC5, SRCAP, GFM1, GOLGA8K, WASF2, PCYT1A, URB2, RANBP2, C9orf78, CHTF8, PDPK1, NOL7, NDUFB8, DHX9, RHOA, EEF1G,
UQCRB, VPS35, IPPK, KCMF1, DOT1L, HAUS8, GFPT1, MED28, ZNF284, DR1, CENPE, KMT2D, PFDN1, SDHAF2, NDUFB3, PSME1, TFIP11, KLC2, PYM1, PPY, OR7A17, INS, PARS2, FRG2, ARID3A,
TUBGCP6, NUCLEOLIN, ZCCHC9, UBE2G2, NBPF3, UTP23, DDX19B, TMED8, RNF8, RAD51D, CXXC1, SURF6, RPS19BP1, SP2, EXOC1, MED29, CTU2, UBE2J2, OR7D4, CEP85, YY1, EPN3, H2AC20, MRPL27, MRPS25,
REV3L, MRPS24, PLEKHG3, CFD, SRPRB, AARS2, AATF, WDR25, MRPL35, HAPSTR1, MRPL18, UQCC1, ZFP69B, DDX19A, TP53RK, ACTG1, NKAPD1, PIP5K1A, ORC3, CTBP2, RAD51C, MRPL9, ENO1, ARGLU1, TRA2B,
TXNL4B, TSFM, TUBB8, MRPL36, CHMP1A, STARD7, WDR33, PIGV, UTP11, UROD, TSEN34, MRPL46, ANAPC10, NBPF11, RRP7A, MRPL49, RPL28, NDUFA10, OR2T3, SDC1, TACC3, ZNF253, ADAT2, GEMIN7, IFITM2,
RANBP3, PDCD7, SRP19, SFSWAP, TUBE1, RMI1, COX4I1, MST1, GATAD2A, STT3B, OLFML3, ZNF407, PIGH, RTRAF, EXOC5, TRPV3, TNNT2, SKP1, CCDC9, IFT70A, COPS2, TAF12, NDUFAF8, COX6C, MARK2,
RNF14, ZNG1C, KRT18, PSD4, ESRRA, E4F1, GOLGA8N, BCS1L, OR4N2, DDX21, PNISR, TIMCC, KRTAP5-7, ZNF676, RAD1, BCAS2, H2AC4, HSPA13, PALB2, NUP153, LRRC37A3, OR2M3, KANSL1, KIF18B, COX15,
RBM4, TBP, ISG20L2, CNOT9, MTRNR2L1, WBP1L, H2AC13, RNF4, EXOC7, OR1D2, CEACAM6, LIN9, MRPL17, MINDY2, ANAPC15, CDC26, PGM3, DCTN1, PRPF18, OR1E2, RFC4, DRAP1, OTOP1, TIPRL, TFAM,
SRFBP1, ELOF1, NFRKB, PDE12, SPATA31A6, LINC03124, CRLS1, OXA1L, COX19, NDUFS2, GOLGA8R, TBCE, DCPS, URM1, UTP25, NDUFC2, OGDH, ZNF763, DSCR4, EIF3J, USE1, NPIPA1, NOC2L, SNRNP48, TAF3,
ZC3H13, PABIR1, MED23, KRTAP4-2, MRPS18B, CRB3, MRPS9, GYS1, GSDMA, IRS2, EIF5B, RAB11A, NUP58, ARGFX, EGLN2, CIC, ELP2, RRP9, GTF2H2, WSCD2, SLC7A8, KIF22, RPL29, VEZT, HMGA1,
TOR2A, AKT2, TFPT, TAF1D, EXOC4, NUP50, CLSPN, TGFB1I1, DDX1, MTMR3, BTAF1, DPH1, CWF19L2, H2AC6, PNPT1, PIK3R2, AGAP5, DERL2, HOXD13, NUP35, CADM4, RAD52, NPAT, OR1J4, CDYL,
RAB7A, GRAMD1A, TUBA3D, H2BC14, THOC6, C19orf25, OR7A10, COX10, ATP13A1, CYB5R4, ARPC4-TTLL3, SMARCE1, TWNK, CNOT2, REV1, PLEKHN1, NDUFV2, CA5A, MRPL28, ARF6, IYD, GABPA, METTL1, GPAA1, DLG1,
SRRM2, SNRPA, ZNF728, USP39, SLC4A5, CAMLG, TEDC2, EXOC8, PPP2R2A, ALYREF, TYMS, RSRC2, MRPS35, INO80B, WDR1, SLC9B1, UNC45A, RIF1, MRGBP, NOLC1, DNAJB6, PSMD9, ITGB1, TIMM22, NPHS1,
PIGU, NAGLU, CASC3, OGA, SUDS3, DNMT1, PLAGL2, PPP2CA, NDUFA9, KCTD10, H3-3A, DHX36, EED, KANSL2, COG8, TAF4, ATF7IP, DNAAF10, EIF2S2, GREM2, WAC, HCRTR1, RHOQ, SUZ12, ATP6V0D1,
SUGT1, NELFE, PPP4R2, CRAMP1, COX11, SYT1, TFB2M, MRPS18A, NUMA1, CLASRP, ZNF236, H2AC8, EXOSC9, POLR3D, OR4F21, C1QTNF4, KCNC3, EIF3L, ZNF24, MANF, GTF2H3, ITGB7, WDR46, DPY19L2, NUMBL,
CPAP, HLA-C, VPS29, FAAP20, RTF2, UBE2C, DPM1, GTSE1, NDUFAF4, OSBP, PPM1E, BTF3L4, MRM2, MRPL37, GABPB1, DIMT1, RHPN2, MED25, CDK12, SARNP, FOXM1, PIGT, CHLSN, STON1-GTF2A1L, FRG2C,
UBXN4, OR8D1, AP1B1, STAT5A, TFAP4, DPPA5, PFDN4, CCDC59, CCDC78, PMVK, HS6ST1, SLC25A26, NAPG, SEC23B, TEN1, NUDT4, MRPL13, NOM1, ALG8, HSBP1, PARN, PDCL, KIFC2, PDE4DIP, TRIM28,
TKT, NOPCHAP1, FOXL2, SGSM2, SLC39A10, ACD, YTHDC1, CHTOP, CPNE7, HMGB1, ARFRP1, RPL30, EXOSC1, MICOS10, PIGL, RCC1L, TNNT1, UQCC3, CCND1, SP3, ABI1, FBLIM1, ANKRD11, TIMM29, NUP54,
CEP152, EEFSEC, NDE1, TMSB10, BUD13, MRPL3, TUSC3, GLTPD2, SEPSECS, MRPS2, ELOA3BP, LSP1, OR2T5, CBLN1, PEF1, ZNF506, SLC35G6, PDS5A, SRPRA, RBM33, RBM27, PCDH1, OST4, NDUFS7, GOLGA6L6,
NAA35, DPM3, PPIH, SMAGP, UBAP2L, PPP1CB, VPS37A, SLC1A5, NAF1, POLG, H2AC18, LSM10, PPAN-P2RY11, BDP1, RARRES2, MTG2, SLC39A5, DNM1L, HS3ST6, HMGCR, MRPL2, LOC7795, ING3, CHMP3, SMG7,
PIGW, PPIAL4G, DHX38, UQCR10
